# CPC005 A375 24H-digitoxigenin-10.0

Organism: Homo sapiens
Source: Enrichr library LINCS L1000 Chem Pert
Set type: genes differentially expressed after treatment with a drug or compound
Resource: https://clue.io/

Up-regulated or higher (140):
EGF, ASIC2, CEACAM1, ESR1, CEP104, PRCP, PAIP1, MPRIP, DPM2, MEAK7, ITGA6, ZBTB3, IL13RA1, RAD50, RNF19B, TAF1A, ERBIN, NABP1, HINT1, TMEM106C, SSBP2, MAP2K7, CACNG5, AKIRIN2-AS1, ALDH18A1,
PLPBP, MYOZ2, HNF4G, PTMA, ELAC2, DSN1, ZNF273, PPCDC, UBE2C, CTNND1, MBTPS1, OSM, ITGA2B, FKBP4, REG1CP, ZNF16, DDX28, ASB4, CEACAM21, EGFR, CCL25, LOC728855, FRY, CSTF2T, AMDHD2,
STUM, CYP46A1, SHTN1, AKR1A1, EPS8L1, ARID5B, PPP1R26, ZNF512B, HTR5A, IL16, PAK4, CCDC59, LSM14A, TBC1D1, LAMA2, PTPN21, ALDH7A1, LAP3, GEMIN4, CD44, PPIL2, GCFC2, CAPN10, PSMA2, ITGA5,
SORBS1, CDK17, OPN3, NRIP1, PPIC, IBTK, CALD1, ITIH4, ARL4D, YWHAE, INF2, GOLGA1, NARS2, SERPINB2, CYP51A1, HEMK1, CALHM2, XK, GTF2E2, KCNQ2, BAP1, CHCHD7, C1QA, TGOLN2, TCP10L3,
CSNK2A1, WSB1, ICOS, ZNF33B, CCNA1, ATOSB, HIGD2A, DIP2C, AP2S1, DR1, CCDC6, PAGR1, AURKA, TPI1, FNBP1, GCNT2, BLTP2, PROM1, HIPK3, IER3IP1, RNGTT, UTP14A, ATP5MJ, OTUB1, ITCH,
CACNG4, TRMT13, KRT18, CCND2, GPR107, HADH, CAPZA2, BTN3A3, JUN, GZMA, TGFB2, ARHGAP33, C11orf71, XPO7, PATJ

Down-regulated or lower (219):
ABCA2 ABCC8 ABCD1 ABCF3 ABCG1 ABHD6 ACO2 ACOT7 ACRV1 ACTL7A ACVR1 ACYP2 ADAM19 ADAM20 ADCK2 ADCY2 ADD3 ADH1B ADO ADRB3 ADSL ADSS2 AGPAT1 AHI1 AKR1C1
AKR1D1 ALB ALDH9A1 ALDOA ALMS1 ALOX5AP ALOXE3 ALPK3 AMBN ANGPT1 ANGPTL4 ANK1 AP3S2 APLNR APPBP2 ARF4 ARHGAP25 ARHGAP33 ASAP3 ASTN1 ATF3 ATF7IP ATP5MJ ATRAID ATXN7L1
BAIAP3 BBLN BCL6 BHLHE40 BIRC3 BLMH BLVRA BMP1 BNC2 CAD CALM3 CAMSAP2 CANT1 CAPN1 CASP3 CASP6 CCDC102B CCDC28B CCNL2 CCR3 CD36 CD4 CDC45 CDH6 CEACAM5
CEBPB CENPC CEP135 CHD3 CHIC2 CHL1 CLEC1B CLEC4M CLEC5A CNOT7 COG7 COL4A6 COL5A1 COMMD8 COPB2 COX11 COX5A CPNE6 CPOX CREBZF CSF1 CSF2RA CSNK1A1 CSTF1 CTLA4
CYBB CYLD DAPK3 DAXX DBP DCAF7 DCK DEPDC5 DHRS7B DHX16 DLGAP5 DLK2 DMAC2L DNAJB2 DTNB DYNC2LI1 EBP EGFR EIF3A ELAVL1 ELK1 ELMO1 EMC8 EML3 EPB41L1
ETF1 ETFB ETHE1 EVA1B FAM120A FAM163A FAM53B FAP FBXO38 FCAR FERMT2 FEZ1 FGF5 FGFR3 FOXG1 FOXJ1 FOXO1 FPGT FPR1 FRMPD4 FSHB FXYD6 GABPB1-IT1 GABRR2 GADD45B
GALNT6 GALR3 GARNL3 GATA1 GGT1 GHR GJB4 GML GNAO1 GNPTAB GPER1 GRB14 GREM1 GRIN1 GRN GYS1 H2BC14 H3C11 H3C7 HBB HFE HPCAL1 HSPA1A HTR3A IL1B
JADE2 KCND3 KDSR LRRC41 MAPKAPK3 METTL4 MINDY1 MVB12B NOC2L NOVA1 NPEPL1 NPRL2 NR2C2 NR2E1 NRAS NT5DC2 PCDH1 PLSCR1 PTK2 RAB31 RAB4A RADX RETREG2 RPAP1 RTN2
RUVBL1 SCP2 SHB SKIC8 SUGCT TBC1D31 TFDP1 TIAM1 TIMM22 TLR4 TMCO1 TMEM109 TNFRSF4 TRIB1 TRIM2 WIPI1 YME1L1 ZNF821 ZNF862
